Gene list: 28d MDP
Species: Rattus norvegicus
Database: Enrichr library TG GATES 2020
Set type: genes differentially expressed in rat or human cells and tissues after a compound
Resource: https://toxico.nibiohn.go.jp/english/

Genes (222):
Mrpl47, Ccdc125, Dyrk2, Ubash3a, Cobll1, Siah2, Slbp, Foxh1, Crybg2, Anapc2, Tmem97, Poteml2, Ggact, LOC102555503, Lrfn1, Crmp1, Ablim3, Ltbp1, Trim24, Abcg5, Cyp3a18, Slc22a8, Crppa, Ugt2b34l1, Cdkl3,
Pdk4, Col5a2, Alpl, Zc3h12a, Csad, Golim4, Ldaf1, Tcp11l2, Ghdc, Rgs16, Aox4, Hao2, Frmd4b, Mylip, Slc4a4, Zfp207, Nhlrc3, Cnksr3, Tm7sf2, Rimoc1, Rab30, Gnat3, Lhpp, Tmem45a2, Cyp17a1,
Mt2, Atp6v0e2, Ahctf1, Mettl15, Sos2, Thoc5, Cd38, Cyp2e1, Aldh1b1, Obp3, Spin2b, Abcc3, Prodh2, Gsta3, Tollip, Nudt12, Sik2, Anxa3, Aldh1a1, Dynlt3, Mme, Acsf2, Zfp213, Olr59, Nfe2,
Ppp2r1b, Fnip1, Sestd1, Cpt1a, Upb1, Xpa, Pltp, Inhba, LOC100911030, Hyou1, Ankrd44, P2rx5, Adh4, Hyi, Mphosph8, B4galt5, Itgae, Mup4l1, Reep1, Nprl2, Pter, Cyp4a1, Tmco6, Ufl1, Dnmbp,
Omd, Ankrd11, Tnfaip3, Spast, Prh1, Slc35b1, Pkp2, Scaper, Tent5a, Slc12a3, Slco1a4, Selenow, Nr1d1, Msh3, Tmt1b, Il1a, Flcn, Clybl, Eeig2, Tspo, Tmcc3, Usf2, Pcmtd2, Sult1e1, Plaat3,
Id4, Gucy1b2, Xpnpep2, Efna1, Hmox1, Sox17, Tmem37, Esrrg, Slco1b2, Zdhhc23, Polr3e, Dram1, Nicn1, Aldh1a7, Lrp11, Mtrf1l, Kcnj4, Klhl25, Large2, S100a10, Zswim9, Akr1b7, St6galnac4, Nupr1, Ifnar1,
LOC102549726, Ctdspl, Zbtb38, RPS4L, Stau2, Ugt2b34, Arrdc3, Palm2akap2, LOC290071, Pdp2, Atp9a, Mad1l1, Bdh2, Ddah1, Klf2, Arhgef3, St8sia1, Crem, Agfg2, Trim23, Apon, Abcb1a, Cxcl14, 4933427D14Rikl, Il33,
Slc13a3, Slc16a10, Angptl4, Stac3, Klf11, R3hdm2, Atp11c, Acacb, Hamp, Etv3, Lnx1, Sh3bp2, Klrg1, Plbd1, Ech1, Sesn1, Cyp2a1, Arl6ip1, Chmp4c, Snap29, Fam222b, Sfmbt2, Zfp395, Cdh17, Amh,
Slco1a6, Maf1, Adh1-ps1, Ca2, Abca1, Zdhhc22, Anks1a, Tsx, Ribc2, Rhpn2, Ces1d, Cbx5, Ca3, Tmem64, Plau, Ifit2, Ero1b, H2al2l, Nr1d2, Serpina7, Fmo5, LOC102546943
